Organism: Homo sapiens
Source: CM4AI KOLF21J CRISPRi Gene Perturbation Atlas, Harmonizome

Up-regulated genes (237):
PXT1, CYP8B1, CPA2, TMEM191B, CFAP45, C1orf141, C15orf40, TCIM, ZNF565, LRRN4, BSX, NFILZ, DCLRE1C, HECW2, GPR21, CD200, TENM1, PON1, PDE12, HBG2, COL6A5, OR5V1, NOX3, U2AF2, SPI1,
ACR, SRPK3, PDE6A, LY6S, FAM221B, LIN52, FRK, CD274, ADRB3, FAM167A, PTGER3, FDFT1, OTOF, PCDHGA4, POPDC2, MNX1, EPRS1, TRIM77, GOLGA6A, CTAGE9, TRPM8, UBE2W, UBOX5, VIL1, TAS2R10,
BDH1, SLC38A5, SLC25A17, SRPK1, C14orf180, IGFL3, SCGB1A1, OPRL1, SNX20, FETUB, SLC7A13, ABHD16A, TXNDC8, RAB6D, SFXN2, RGCC, LDHAL6B, RABL2B, KLHL1, RGS9BP, DPY30, ZNF526, LY6K, HHIPL2, SGCA,
SBSN, PTCRA, OR51I2, TTC24, FBXO2, UROC1, C20orf144, CHRM4, TECTB, CFAP74, TPH1, SCGN, NAT8, HLA-DOB, TMEM176A, TLR7, LAIR1, ENTHD1, TICRR, HIPK4, PMP2, CCDC197, TBXA2R, SLC39A5, KIAA1755,
LRRC15, ZNF726, C3AR1, OAS1, ADRB1, OLIG3, SLC6A20, PIK3CD, TDRD9, METTL1, NPFFR2, C20orf204, FBXO47, DNAJC22, RASL10B, DOK4, RAB7B, TDP1, C2CD4A, OR56B1, STK38, MC5R, LAMB3, CPB1, CDX2,
C11orf91, CIART, IL19, NEUROD4, TXLNA, KLK7, ZFHX4, TSSK4, EPHA5, XPR1, LRP4, CFAP52, NLRP5, KITLG, RSPO3, CTSE, CXorf65, SETSIP, DCAF8L2, SNTB2, NAA11, SRSF8, NANOS2, SLC29A4, LRRC72,
CCDC27, ZGPAT, MYH8, NPL, CYP2E1, NPBWR1, STAG3, RAX, MRC2, ODAPH, FAM161B, TEAD1, MYL10, SLC11A1, PIGF, KCNJ1, TUBB8, HDAC1, PKNOX2, APOL6, LACC1, ADAMTS20, RADIL, PCDHGB4, PBOV1,
SIGLEC14, PARP8, DAW1, CLEC1A, DNASE2B, TRPC7, SPAM1, LIF, CIMAP1D, CELA2A, SERINC4, DSPP, RNF112, DSE, FADS2, FOXD1, GDNF, B4GALNT2, TEX101, PLVAP, RNF227, EDN3, CLK2, MILR1, TNFRSF14,
LHFPL7, ZNF208, AQP8, EDDM3A, PRRX1, PPM1J, OR6F1, CRYGA, CDCP2, TRIM13, ZC3H13, CFAP47, MGP, ANXA10, CCDC83, GCM2, MCAT, CRACR2A, PRSS38, MUC5B, NLRP6, ADTRP, PNMA6F, THEM5, IL17B,
DSG3, GPRC5D, WSCD1, TIGIT, HSDL2, PCDHB11, DLK1, DIRAS3, SLC8A1, MEP1A, NGEF, SSTR4

Silenced gene: NET1
